# Zofenopril

Organism: Homo sapiens
Source: Enrichr library Proteomics Drug Atlas 2023
Set type: proteins whose abundance changes after treatment with a compound
Resource: https://www.nature.com/articles/s41587-022-01539-0

Up-regulated or higher (145):
ADK, AEN, ALKBH5, AMOT, ANAPC11, ANGPTL4, ANKEF1, ANKLE1, ANKRD36C, ARHGEF3, ARL14EPL, ATF7, ATP6V0A1, ATP6V1F, AUNIP, B3GALNT2, B4GALNT1, BAHCC1, BOK, BOLA1, BORCS5, BRCA2, BRK1, CAMTA2, CASP10,
CBX7, CCPG1, CCSER1, CDKN1C, CENPT, CFAP410, CHSY3, CLN3, COA4, COMMD8, COQ10B, CPLANE1, CTNNA1, DCLRE1A, DENND4B, DET1, DLEC1, DMAC2L, DNAH14, DPY30, ENKD1, ENTR1, EPOP, FAM135A, FANCC,
FBXO46, FGFR2, FN1, FOXO1, GFOD1, GRHL1, GSKIP, GTF2A1, HERC3, IL13RA1, ITPRIPL1, JAK2, JMJD8, KLHL17, KLK10, LRP5, MAGEA12, MARCHF6, MCPH1, MCTP2, MED29, MED8, MEF2A, METTL26, MEX3A,
MICB, MUL1, MYBPC1, NAA80, NAV2, NDUFAB1, NDUFS8, NEU3, NR1D2, OSBPL2, OSCP1, OSGIN1, PCDHGA10, PCOLCE2, PCSK9, PIF1, PIP5K1C, PLEKHA4, POLR2M, PPCDC, PRKD3, PSMD4, PTMS, PXN, PXYLP1,
RALGAPB, RBAK, RELT, RFX2, RUSC2, SCRN3, SHANK2, SLC29A2, SLC35F6, SMAD5, SNX15, SNX29, SPC24, STARD3NL, STYK1, SYT7, TCTN2, TIAM2, TIMM8A, TIMM8B, TMTC4, TOMM5, TPGS1, TPM2, TPM4,
TRIAP1, TSPOAP1, TTC9C, TTLL5, TTN, TUBB3, TULP4, UBE2C, UBL7, VAMP8, WDFY2, XIRP2, ZBTB3, ZG16B, ZNF552, ZNF564, ZNF623, ZNF658, ZNF675, ZNF77

Down-regulated or lower (147):
CRADD, MRPL34, CRCP, SNX33, CALD1, DNPH1, ZSCAN29, VEZT, SLC4A3, TET1, CYP1A1, SMAD1, PDIK1L, RPS29, MBNL2, B3GNT3, SLC25A14, BCO2, MMP14, NFATC2, ABTB1, PTBP1, BPTF, MDP1, GPRC5B,
TBC1D16, IQCE, SPCS1, ZNF100, ZNF195, ZNF655, SENP8, PRDM16, FANCL, SNAP91, TRMT2B, TENT5A, PHLDA3, NAGPA, PKNOX1, PPP1R11, ZNF524, CELSR1, ZBTB44, TMEM14C, GNAI1, DNAH9, REEP1, SPSB3, TNFSF9,
HS6ST1, TMEM67, ZDHHC3, MID1IP1, PIP, ZRSR2, PHF1, LYRM1, ATXN1L, KLF5, TIMM22, RASSF2, IGFBP6, BORA, MGAT5, DUS4L, PLEKHA3, ZNF611, ADGRF1, EIF4EBP1, DDIT4, TSEN15, ELL3, ANKRD24, SLC6A9,
MRNIP, ZNF354A, WSB1, RBL2, PLEKHG4, ADGRV1, PIEZO2, HEMK1, PLEKHG6, RPAIN, ONECUT3, PROS1, KDELR1, USP43, MYZAP, BCLAF3, CYP4F22, FGFBP1, TFPT, LMBRD1, CLASP2, BRMS1L, GLRX2, AGTRAP, SEMA3B,
RAB26, NUCKS1, TMEM40, B4GALT3, PPARG, USP53, ZNF771, HDAC11, SH3BGRL2, WWC3, KLHDC10, HSPA8, PTPRD, PES1, BAK1, AGFG2, SLC19A2, DSTYK, ALG14, TPM1, PREX1, ZNF362, UBAP1, CERS4, ITGB1,
MIMS2, S100A2, ZNF543, VDR, IQCB1, HOXB9, SIGIRR, FAM241B, CENPO, ARG2, SIMC1, TGFBR3, NRM, BCAP29, UBE2E2, QPCTL, PRSS8, SGTB, CYP4V2, GATD1, PCSK6, PTGES
